Organism: Homo sapiens
Source: Enrichr library LINCS L1000 Chem Pert
Set type: genes differentially expressed after treatment with a drug or compound
Resource: https://clue.io/

Up-regulated or higher (112):
ABCA5, ABCA6, ABI2, ADAM12, ADCYAP1, ADH5, AKR1B1, ALDH7A1, AMDHD2, AMPH, ANKRD36BP2, ANP32E, AQP1, ARHGAP28, ARHGAP35, ASGR2, ATP1A1, ATXN10, C5, CA12, CA4, CAPG, CAPRIN1, CARMIL1, CASP6,
CAT, CCDC144A, CCR9, CDK13, CEP104, CFH, CLCNKB, CLDN7, COPZ2, CSGALNACT2, CTBP2, CTF1, CXCR4, DPF2, DPM2, DSG2, DTL, ECD, EMC7, EN1, ENDOU, ENTREP3, ESR1, FAM149B1, FBLN1,
FERMT2, FOXC2, GAPDH, GATA2, GOLGA2, GPATCH1, GPR22, GRIK1, GYS1, HDAC6, HEMK1, HNF4G, HSPG2, HTR2C, HTR3A, HUS1, HYOU1, ITGA2B, KANSL2, KCNMA1, KIF5C, L1CAM, LDLRAP1, MCTP1, MGRN1,
MOG, MS4A12, MSX1, MVB12B, NMT1, NOTCH1, NQO2, NREP, OGFRL1, PAIP1, PHKB, PKP3, PLSCR2, PLXDC1, PPP1R14B, RFPL2, RIMS2, RNASEH2A, RUVBL1, SERPINA6, SLC29A1, SLC30A10, SLC38A6, SMNDC1, SPDL1,
ST6GAL1, TAF4, TAX1BP1, TBC1D1, TGM1, TM4SF1, TMCO1, UBQLN2, WASHC3, ZNF10, ZNF329, ZNF821

Down-regulated or lower (34):
ADRB1, AK2, AKTIP, ALDH6A1, AP1M2, ARL2BP, ATF7IP, BABAM2, BLK, BUB1, CASC3, CCL19, CELSR3, COPS8, CXCR3, CYBB, DLK2, DNAJC9, ERG28, FEV, GALK2, GH1, HPCAL4, IL6ST, ITGB5,
KDSR, LYRM1, NRCAM, PHC1, RTN2, TJP1, TNFRSF4, TOP2A, UBE3C

Set: CPC013 HA1E 6H-st4066738-10.0
